# Transcriptome Analysis Mutu Iii GSE136597 1

Organism: Homo sapiens
Source: Enrichr library RNAseq Automatic GEO Signatures Human
Set type: genes differentially expressed between conditions of a GEO RNA-seq study

Up-regulated or higher (250):
AARS1, ABHD3, ACADM, ADCY3, AFF3, AK2, ALDH5A1, ANKRD36BP2, ARL15, ATF4, ATF5, ATL2, ATP10D, ATP1A1, ATP1A3, BACH2, BASP1, BCL2L1, BCL2L11, BICD2, BLCAP, BLK, BZW2, CBX2, CCDC117,
CCND3, CD22, CD79B, CDC20, CDCA8, CEBPB, CEBPG, CEP250, CKLF, CLINT1, CLSPN, CMPK1, CORO1A, CORO2B, CREG1, CTPS1, CTTN, DCAF12, DCK, DEF8, DEPDC5, DEPTOR, DESI2, DFFA, DHCR24,
DHFR, DIAPH1, DNAJC10, DNMT1, DOCK9, DPYSL2, DSN1, E2F1, E2F2, EEIG1, EIF3I, ELL3, ELOVL1, EML6, EPS15, FABP5, FAM107B, FAM111B, FAM167A, FAM53B, FANCA, FOXJ3, FOXN3, FOXO1, FOXRED2,
GADD45A, GEMIN5, GFOD1, GID8, GLUL, GNB3, GPBP1L1, GRAP, GRHPR, GTPBP4, H2AZ1, HGSNAT, HLA-DQA1, HMCES, HSP90AA1, IARS1, IFT25, IGLL5, IL4R, IMP4, INPP5B, IQCB1, IRAG2, ITGAL, ITGB1,
ITPKB, JADE2, JAK1, KBTBD8, KCNAB2, KIF2C, KPNA6, LCK, LIMK2, LINC02693, LLGL1, LMNB1, LPP, LRIG1, LRP8, LSM10, LZTS1, MAP7D1, MAPRE1, MAPRE2, MARCKSL1, MAST2, MCM4, MCM6, MCUB,
MEF2B, MEGF9, MME, MRPL37, MRPS15, MSH2, MTA3, MYBL1, MYBL2, NBEAL2, NCALD, NCOA3, NDC1, NDRG3, NECAB3, NFATC2, NFS1, NIBAN3, NRGN, NSF, NUGGC, OAT, OGG1, ORC1, PABPC4,
PAG1, PALD1, PARP1, PAWR, PCDHGC3, PHC2, PITX1, PKIG, PLAGL2, PLCG1, PLEKHF2, PMEPA1, PNKD, PNP, PODXL, POLE3, PPT1, PRDX1, PRDX2, PRELID3B, PRKAR2B, PRPF38A, PSAT1, PSMA7, PTK2,
RAD54L, RAP1GAP2, RBBP4, RBM38, RFC4, RFTN1, RGS16, RHOBTB2, RIMS3, RNF144B, RNF187, RNF19B, RNF220, RPIA, RRM1, RRM2, RRM2B, S100PBP, SAMHD1, SARS1, SEMA4D, SEPTIN11, SETD3, SF3A3, SIGMAR1,
SLC16A1, SLC16A7, SLC1A5, SLC20A1, SLC2A5, SLC41A1, SLC9A1, SLCO4A1, SLF2, SPIN1, SPRED2, SRSF11, ST6GAL1, STAP1, STIM2, STK17B, STK39, STMN1, STRBP, STS, STXBP6, SUPT16H, SWAP70, TBC1D1, THY1,
TK1, TMEM106C, TOE1, TPX2, TRAF5, TRAPPC3, TRIB2, TSLIG1, TTPAL, TUBA4A, TUBB3, TXLNA, UGP2, USP1, USP22, USP34, VNN2, WDR77, WEE1, WIPF1, YARS1, YBX1, YWHAZ, ZC3HAV1, ZHX2

Down-regulated or lower (250):
ACAT1, ACSF3, ACSL3, ADAM10, ADAM15, ADAM9, ADGRE5, ADGRL1, AEBP1, AFDN, AFF1, AGK, AGPAT3, AGRN, ANXA6, AP3B1, APBB1IP, APOBEC3C, ARHGAP17, ARHGEF6, ARID3A, ARID3B, ARL2, ARL6IP5, ARMC10,
ARPC1B, ASPM, ATN1, ATP5MC2, AUTS2, B2M, B4GALT1, BCL2, BMI1, BTBD2, BUB1, C2CD5, CAMK1D, CAST, CCDC74A, CD27, CD320, CD46, CD47, CD63, CD70, CDKN1B, CERKL, CHLSN, CHST2,
CLNS1A, CORO1C, COTL1, CREB3L2, CRTAP, CTSC, CYBB, CYLD, CYTH1, DCUN1D5, DENND11, DENND5B, DMXL2, DPP7, DUSP22, EEF1A1, EHD1, EIF2AK2, ENTPD1, EPSTI1, ERN1, ERP29, ETV6, FAM78A, FCHSD2,
FERMT3, FGD2, FH, FLNB, FNDC3A, FOCAD, GAA, GALNT2, GANC, GATM, GDF11, GLB1, GOLT1B, GPD2, GPER1, GRN, GSTO1, H2AX, HK1, HLA-A, HLA-B, HLA-C, HLA-E, HS2ST1, HSP90B1,
ICAM3, IDH2, IFI44, IFI44L, IGF2R, IGHM, IGKC, INPP4A, INSR, IQSEC1, IRF1, IRF4, ISG15, ITGA4, ITPR2, KDM3A, KIAA0930, KLF13, KRAS, LAMC1, LAT2, LGMN, LIMD1, LMAN1, LPGAT1,
LPIN2, LTA4H, LY6E, MACROH2A1, MAN2A2, MAN2B1, MAP3K4, MAP3K5, MARCKS, MATK, MCTP1, MGLL, MLEC, MOV10, MRE11, MTMR2, MTPN, MX1, MX2, MYO18A, NIPA1, NUB1, NUMA1, NXPE3, OAS1,
OAS2, P2RX5, PDCD4, PDIA4, PDLIM1, PGGHG, PIM1, PLAC8, PLCL2, PLEKHH3, PLEKHO1, PLXNC1, PML, PPIB, PRKCB, PRKCI, PRMT2IP, PSAP, PTAFR, PTMS, PTPN2, PTPN6, RAPGEF1, RAPGEF2, RASA4,
RCC1L, RECQL, REPIN1, RNASEH2B, RNASET2, RPLP0, RPLP1, RPS12, RPS16, RPS6KA4, RREB1, SACS, SAMD9, SAMD9L, SCARB2, SCRN1, SEC23B, SEC24A, SELENOF, SEMA4B, SEMA7A, SEPTIN6, SEPTIN7, SERPINB9, SH3BP5,
SH3KBP1, SLC15A3, SLC38A5, SLC44A2, SMIM14, SMIM15, SND1, SP100, SPATS2L, SPN, SRGN, SRPRA, SSR3, SSR4, ST14, STAT1, SUB1, TAOK3, TAP1, TC2N, TCF4, TCIRG1, TFG, THEMIS2, TLK1,
TLR7, TM9SF2, TMED5, TMSB4X, TMX3, TNFAIP3, TNFRSF1B, TRAF3, TRIM22, TRIM44, TRIM69, TXNIP, UFM1, UNC93B1, USP28, UTRN, VPS37B, WDR11, XAF1, YBX3, ZFAT, ZFR, ZKSCAN1, ZNF775, ZNRF2

Study: GSE136597
